# CPC006 HT29 6H-as605240-10.0

Organism: Homo sapiens
Source: Enrichr library LINCS L1000 Chem Pert
Set type: genes differentially expressed after treatment with a drug or compound
Resource: https://clue.io/

Up-regulated or higher (63):
ADGRG1, ADH5, AFM, ALDH3B1, ANKRD12, ANKRD2, APOC4, ASGR2, BABAM2, BIN3, BLNK, BLOC1S1, C2orf68, CASKIN2, CBLL1, CCHCR1, CCNA2, CCNL2, CCR3, CD40, CD81, CLDN18, CLEC4A, CLN3, CREBBP,
CRYZ, DCAF11, DHRS12, DRD1, DTL, DYNC1LI2, DYNLL1, EBP, EP300, ERG28, FAM163A, FDPS, FGF21, FLT1, GFPT1, GNAI3, HCCS, HESX1, HS2ST1, HSPH1, ICAM3, IGHM, ISL1, MAP4K5, MBNL2,
MPC2, NMT1, NR1H2, NR2C2, NR2E1, PNOC, POLG2, PPP1R9A, PTK2B, RASGRF1, TFDP1, TMCO1, TRIM13

Down-regulated or lower (97):
ABCA5 ABCA6 ABHD2 ACKR1 AGFG1 AGFG2 AIF1 AIP AKR1B1 ALX3 AMACR ANXA11 APEH AQP1 ARF1 ARHGAP25 ARHGAP35 ASIC2 ATG4B ATP2B1 ATP2B2 ATP2C1 ATP5F1D AURKA BAHCC1
BBIP1 BHLHE40 BMP7 CA4 CARMIL1 CCPG1 CCR9 CD163 CDC40 CDC42EP2 CEP290 CEP76 CHD8 CHMP1B CHMP6 CNTRL CSRP2 DDIT4 DHRS9 DOC2B DPP6 DTNA DYNC1I1 EXOSC4 FAM149B1
FAM153A FOLR1 FOXO1 FTCD FUBP3 GAD1 GART GGA2 GRM2 GTF3C2 HAVCR1 HDAC6 HLA-DMA HLA-DRA HNRNPAB HOMER3 IKBKB JPT2 KCNA2 LINC00652 LINC01565 LOX MBD3 NALF1 NIPSNAP1
NOS3 NPAT NPR2 NQO2 NRAS OGT OR7A5 PGGT1B PRAF2 PRPF18 SERPINA6 SESN1 SH3BP5 SMNDC1 STK38 TNIP1 TRAPPC6A TRMT13 URI1 ZNF365 ZNF93 ZRSR2
